Organism: Homo sapiens
Source: Harmonizome dataset CM4AI KOLF21J CRISPRi Gene Perturbation Atlas
Set type: gene perturbation
Association: gene-gene perturbation associations by differential expression of gene A following perturbation of gene B
Measurement: gene expression by RNA-seq

Increased expression (254):
INHBA, CD163L1, PLXDC1, ELMO3, TMEM151A, HES4, UNC13D, VPS11, MYBPC1, SGPP2, GHRL, BGLAP, ZFP57, ZEB2, PDE6A, BTN3A2, SPOCK2, FGF23, MAPRE3, SLC5A4, FAM167B, AKAP14, SLC26A1, LOC102723564, JUNB,
TCL1A, UQCRHL, SHCBP1L, GNRHR, C1R, B3GNT4, MMP20, MMP28, CPLX4, HLA-DPA1, ATG4A, THSD1, MYL5, TPPP, NPIPA7, LGR6, C19orf38, REN, FAM221B, TRPV2, CA4, CYP1B1, KCNE3, RLN1, TTPA,
HGF, LGI1, SERTM1, BTN3A1, SPDYE21, FMO3, GTF2IRD2, TMPRSS9, PROC, ZNF600, NHLH1, STRIT1, TMEM190, ZNF441, LY6K, NGEF, SRGN, ACTA2, CFAP107, PHETA2, RTL5, SPACA9, MYOCOS, MISP3, MELTF,
SAPCD1, CAPN3, MYH3, BNC1, TBX10, BAALC, CSAG3, CCR6, TNFRSF19, PTGDR2, SNX21, MAGEB1, CLDN9, PCDHB15, GGT1, GDA, NKX2-4, IZUMO4, LYSMD1, GOLGA6L4, DLK1, WDR93, PCDHGC3, GDF9, ARHGAP15,
ABHD15, VCX3B, SBSN, MYOT, FLT3LG, HAPLN1, SOX21, BLOC1S3, KIF4B, CCDC158, CCDC152, CCL27, ERICH5, ERICH6, MYLK3, DXO, GET4, LHX5, IL17REL, FBXO32, ARL11, IFIH1, WIF1, RAPGEF3, KCTD19,
MYLK4, GABRD, CPO, BMX, RTBDN, LCN1, MYO15A, LMAN1L, INPP1, KISS1, SSC5D, AMH, CER1, EPHA3, SCARF1, BBOX1, PRH2, KLF4, RNASE11, CTSK, NIPAL4, PEBP4, FAM209A, LOC728743, CAGE1,
ENTPD3, TEX11, DMTN, ABHD1, LCP2, TRPM2, CD82, WNT5A, PRAP1, RPS6KL1, CLNK, IL33, LRRC38, SYT5, MSANTD1, PTPN7, WNT3, ACSS1, PYY, HLA-DMB, TMEM81, TMIGD2, SCN3B, ELMOD1, MT1M,
PPP1R3C, ZPLD1, TSPAN16, NEFH, SLC17A6, HIGD1C, CFD, IRX1, WDR47, SHANK3, PPP1R26, BATF3, CERCAM, CCDC60, CBX7, RNF8, CGAS, NEURL2, ZC3H15, UBL5, CPB2, H2AC7, FBXL2, TRPC7, NOS1,
GLI1, MAFB, CACNA1E, MROH9, DECR2, HDAC4, UGT3A1, DNAJB12, GOLGA8A, RPL18, FMR1, IZUMO2, IL1RAPL1, TRIP11, DTD1, GARNL3, PNPLA3, NR5A2, MTMR14, RGS7BP, LEPROT, HEXA, FHAD1, TMEM43, ABCC10,
CEP131, SCAF8, TOMM6, CLK1, GSDMD, HMGB2, IMPA1, TSC22D1, UBC, GPR158, ZNF397, CC2D2A, MDM4, SLC13A5, SLC35A4, NXN, HIGD2A, ASNS, ATP8B4, ZBTB33, PRSS51, FBP1, SPDYE2B, BMP4, BANK1,
MROH8, GAREM1, PIP4P1, RSU1

Decreased expression (127):
LANCL2, RAB37, FMO5, CERS1, CLMN, XYLT2, ZNF763, TRMT9B, PTPRE, CLIC6, E4F1, ACSF3, PDLIM4, NODAL, ADAMTS13, MFSD8, ZBED4, PIGM, COLGALT2, LDHD, FAM47E, PHEX, CLCN4, FA2H, SPR,
TCL1B, LRTM1, MEF2C, ADM5, TICAM2, INPP5J, IL17RE, ZNF487, MYRF, ZNF165, CHD5, BRF1, HS3ST1, CFAP46, ILDR1, MCMDC2, SLC2A4, RBPJL, PLA2G2A, C16orf96, USE1, PLAC8L1, CNR1, MAP1A, TBX6,
TMBIM1, KLF11, KLK1, KRABD3, SMAD9, GGACT, LETM2, CCDC74B, FAM222A, RARB, FBXW12, CDH18, NICN1, ZPR1, SLC2A6, ZFP41, DYRK3, YWHAG, MBTPS1, HNRNPH2, ZNF777, FAM20A, CAMSAP3, DNASE1L1, ZNF518B,
PLEKHG6, BEND6, ING3, MAP3K21, GRID2IP, DMPK, LRRC7, ZNF571, STN1, MAPK12, ADHFE1, ARHGEF17, FMN2, SEC16A, TESC, SELENOM, NEK7, NEIL3, TAF3, DCUN1D1, ASPN, PER2, VWCE, SPATA24, SNX25,
PHC3, KDM3A, PRELID1, ZNF438, INTS5, ZFAND2A, PLK2, ERCC6, CAMK4, JPT2, GALR1, GSDME, TIMP2, NRDC, SLC39A14, GNPDA2, PLRG1, RALGAPB, CTTNBP2, TRAF4, LIG3, CCDC141, FZR1, SMC1A, DFFA,
PPP1R12C, RASGRP2

Gene set: XRN2
5'-3' exoribonuclease 2. This gene shares similarity with the mouse Dhm1 and the yeast dhp1 gene. The yeast gene is involved in homologous recombination and RNA metabolism, such as RNA synthesis and RNA trafficking. Complementation studies show that Dhm1 has a similar function in mouse as dhp1. The function of the human gene has not yet been determined. Transcript variants encoding different isoforms have been noted for this gene; however, their full-length nature is not known. [provided by RefSeq, Jul 2008] (NCBI Entrez Gene Database, 22803)
